# CPC005 HA1E 24H-mitoxantrone dihydrochloride-10.0

Organism: Homo sapiens
Source: Enrichr library LINCS L1000 Chem Pert
Set type: genes differentially expressed after treatment with a drug or compound
Resource: https://clue.io/

Up-regulated or higher (131):
CROCCP3 XK FBLN1 KCNA2 NRXN3 AHCYL2 SYNRG DPT PGGT1B ATP8B2 CRAT RAP2A IL12A PVR SASH3 CCND2 EPS8 LILRB3 NRXN2 GNA15 PRPF18 ZNF451 ZFAND5 TFCP2 CSNK1A1
CD40 PPID NPAS2 KLK13 MPP3 TGFB2 OR10J1 HAB1 UCP3 NPAS1 NPHS1 IGF2R ANAPC5 NR2E3 RASGRP2 ZNF512B NR2F6 RETREG2 HNRNPF SULT1E1 TP53AIP1 RARB OGT NTRK2 FERMT2
PRR16 IREB2 NR0B2 TAF6 ST3GAL6 CTRB2 IFNGR1 HUNK BCL6 DNASE1L2 DPF2 EFHD1 TAOK2 PPP1R12B APOA1 ARHGAP19 LINC00312 IGHM KCND3 ADAMTS7 TNK2 EPS15 DYNC1LI2 PNLIPRP2 ECPAS
OLFML2B ITGB4 KRT18 NPBWR2 PTMA ITGA8 HTR5A IGFALS CAND1 TM4SF1 MAPKBP1 ITGBL1 MAPRE3 PMPCA ASB4 SEC63 BCLAF1 RETSAT RANBP9 PVALB NR0B1 KCNQ2 ITGB3 TBC1D1 IL16
CFAP298 PMEPA1 KIF22 LAMA1 FOXM1 PLGRKT ACTB TCF12 ABCB9 ZMYM6 MRPL24 KRT5 ILK CLOCK ITPK1 ADRA1A NOX4 PMP22 HSPG2 LARP1 LDB3 IMPG1 PRL DIMT1 COX7B
TGM2 WFDC8 TOX4 IFT81 AGER TG

Down-regulated or lower (122):
CHM EGFR ESPL1 NT5DC2 CLXN ATP2C1 ARIH2 MAP2K5 COBLL1 ASB1 GRB10 EXOSC5 DUS2 SGCB METRN HLTF DNAL4 ARPC2 CYP20A1 GMNN STAT5B CREB3L1 CTSD AICDA LYRM1
DMAC2L GLUD2 MUC1 RPN1 PPP1R17 DEPDC5 BLMH COL9A2 APC2 CHIC2 CEP85 HLF PSMD2 CYLD ABCA6 ELF5 TFDP1 NUS1P3 CARMIL1 ASIC2 TP53BP1 NALF2 CASP6 RAB11B KIF14
JMJD6 ATXN7L1 SOX11 CCL18 ARID5B ABCA5 ICAM1 BEX4 EED ADH5 SCP2 CAPNS1 ENGASE DAXX MAPKAPK2 KLHL21 CCNL1 ARRB2 NOSIP CNOT4 CLEC4M HYAL4 ARHGAP25 ACKR4 CPSF1
COMMD10 EVA1B FBXO11 GRIN2C PRKCQ CD7 TCERG1 GNPDA1 SMC4 ATP8B4 NNT CCHCR1 CALM1 HOXD10 CENPC HFE COL8A1 ACO1 OXA1L BAD STAT3 DHRS2 DNAJC4 RECK CA12
CHD3 CHI3L1 MAP3K4 ESRRA HROB BABAM2 PHGDH ATG9A FSTL3 EML3 ANKRD36BP2 CTNND1 DDX3X FBXL12 COL5A1 AMPD3 CASP3 ARHGAP28 KHDC4 HEBP1 CES2 ABCF1
